Gene set: GRN deficiency (mutation) human GSE13162 sample 1719
Species: Homo sapiens
Database: Enrichr library Gene Perturbations from GEO
Study: GSE13162
Set type: genes differentially expressed after knockdown, knockout, mutation or overexpression of the named gene
Resource: http://www.ncbi.nlm.nih.gov/geo/

Up-regulated or higher (327):
OFD1, RASGRP3, RGCC, IL33, COTL1, ELF1, FERMT2, RDX, PER3, ID4, PELI1, SLC1A3, RGS1, SLC15A2, SELENOP, HLA-DPB1, GJA1, APLNR, MYOT, PLEKHB1, ID3, ITPKB, ABCA1, SLC14A1, GDF1,
CLDND1, ARHGAP5, TGIF1, PON2, CCN1, ZFHX4, LOC100510692, ATF3, EMX2, MAP3K5, AEBP1, S100PBP, C4A, SPARC, LHX2, DDR1, TTYH1, TOB2, PLAAT4, GPM6B, TNS3, SYNC, AMIGO2, PZP, RASSF2,
TUBB2B, THBS2, C3, TNC, SLC1A2, DOCK10, NDP, TIPARP, KCNJ16, ZEB2, MT1M, GABRB1, CAPN3, CD53, SDC4, PROM1, CD44, ATP1A2, VCAN, SLCO1A2, TREM2, WIF1, MARCHF3, MID1IP1, MT1H,
CLMN, SASH1, SERPINA3, ADIPOR2, FBXO2, GFAP, NINJ2, FZD7, LAPTM5, LTF, FUBP3, RAB29, FYN, TYROBP, CLXN, UGT8, ANGPT1, IL17RB, IFI16, HDAC1, SSPN, AQP4, PLXNB3, ZNF423, TAX1BP3,
MAP4K5, TPPP3, AQP1, DUSP1, LOC100505584, GNG12, MT1X, TNIK, ABCA8, MAOB, LPAR1, LRP4, ALDH1A1, ST18, CXCR4, NCAM2, CBS, CDH19, GPC5, SAMSN1, ZCCHC24, MEIS2, CRYBG3, APOC1, GPRC5B,
S100A10, TRIM9, SLC7A11, COL9A2, HLA-DRA, SMA4, EPB41L2, GEM, LRP2BP, NACC2, MATN2, TMEM123, FGFR3, GUSBP3, CLIC4, PLPP2, XIST, BCL6, EVI2A, CSGALNACT1, SOX9, HLA-DQA1, TCF12, ASTN1, CCL2,
KCTD12, CTNND2, OGFRL1, CYB5R2, MAT2A, ANXA1, ECM2, AGT, CLCA4, ARHGEF40, TRPV1, PTPRC, CLEC7A, ARHGEF6, SLC4A4, MYLK3, PLIN1, NKX2-2, PLSCR4, PALLD, P2RX7, MT2A, OR7A5, FCHSD2, FOS,
COL5A3, PIEZO2, TRPS1, CCP110, TMEM255A, CCN2, ETNPPL, ANOS1, CAPG, SPP1, NTS, RASL12, SALL2, CX3CR1, FAM107A, PFKFB3, SERPINE2, ID1, PADI2, NCAN, CRB1, EFHD1, PSAT1, GPR137B, CYFIP1,
RHOBTB3, PSRC1, AUTS2, NAIP, ADD3, RGS20, IRF9, KLF4, DBI, MYBPC1, GBP1, FCER1G, ADARB2, ITPRID2, ARHGDIB, NTSR2, GMPR, KCNJ10, ZBTB20, AGPAT5, LGR5, COL4A5, RNASE6, HSD17B6, SCRG1,
LY86, CCR1, EMP3, KRCC1, C1QA, ID2B, BCHE, TSNAX-DISC1, IL13RA2, PTTG1IP, TRIL, MAN2A1, CD99, FGF1, LMO3, PKIA, LAMP2, LOC100272216, THNSL2, GABRA2, BAALC, ZFP36, KAT2B, GATM, TJP1,
OSBPL11, ADRB2, LPAR6, CDK2AP1, HSPB8, ZHX2, BBOX1, ENAH, PMP2, IFI44L, ADAM28, NUPR1, QDPR, ERBIN, PYGM, CD24, ASPA, PPP1R3C, HERC2P9, CSRP1, BCAN, C1QB, TMEM144, PMP22, SRPX,
SPOCK3, SALL1, KCNN3, HCLS1, CTNNA2, NEAT1, PTPRZ1, DTNA, FA2H, APOC2, WWTR1, PRRG1, GALNT6, NEBL, HEY2, LRIG1, P2RY13, SEPTIN8, SLC38A2, CD74, BHLHE41, VEZF1, ADORA3, EVI2B, ADGRA3,
GRAMD2B, HACD2, SCD, TF, NXT2, PHGDH, PAX6, MT1E, ZNF652, DPYSL3, NPL, QKI, ADGRG1, TJP2, HSPA2, NFASC, IRF8, CSF1R, PLPP3, MAP4K4, DAAM2, MLC1, MT1F, EDNRB, RAB13,
GPR17, GPR37

Down-regulated or lower (273):
MET, RPH3A, ELAVL4, SULF1, CTSK, FCN3, TMEM50B, HOPX, ADI1, TMEM14A, TPBG, ADRA2A, SMYD2, RIT2, REEP1, PEG3, DYNC1I1, PLA2G5, CDR2, PRPS1, SYT1, HBB, ABCA4, GABRB3, NDUFA1,
MTX2, RARRES1, NSG1, FABP4, FOCAD, NARS2, GRM8, F5, NID2, SLC17A6, DGKI, ARHGEF3, GOT1, DCAF6, SLC25A12, SLC2A14, TOM1L1, OPN3, PDGFD, LXN, PAK1, TUSC3, VSNL1, DKK2, FRZB,
ESRRG, MTARC2, HPD, KCNJ13, SCN1B, KRT5, ATP2B2, H2AC25, RORB, TBR1, KCNK3, ATRNL1, PROS1, HTR2A, CA12, ITFG1, SCG5, NETO2, TMEM268, CDHR1, ACTL6B, ASS1, SLC12A8, MEST, RAB11FIP1,
PHACTR2, TGFBI, SEZ6L2, GSTM3, TBC1D19, P4HA2, CLSTN3, SLC22A8, SLC2A3, ZNF385D, CDO1, FGF9, KCNV1, KCNA5, CLGN, OGDHL, LAPTM4B, HOMER2, SLC6A20, APOO, TCIM, LEFTY2, CALB1, TBC1D9, CRABP1,
IGFBP6, CUX2, NNT, SLC16A10, GULP1, NPTN, SCN2A, MSX1, FOLR1, POLR1D, SYP, SOSTDC1, CEMIP, LAMB1, NME1, PTGS2, SERPIND1, SPINK2, KLK11, PLK2, NEU1, TYRP1, MGP, PLCB4, CCNC,
NAP1L2, TPGS2, ZNF204P, CNKSR2, LDB2, PCSK1, ELOVL4, GLRB, MICAL2, AMMECR1, GPR22, VLDLR, ANXA4, GFPT1, NMNAT2, GABRD, B4GALT6, HPGD, HPRT1, SPINT2, ANKRD34C, ANXA6, SLC16A6, SV2C, PDZRN3,
PIP5K1B, SCAI, DSP, MTUS2, GOT2, RANBP6, CHRNA7, COL4A4, FHIT, SLC25A23, DHRS11, KCNK1, RBFOX1, CHGA, HBA1, UQCRC2, CEL, AUH, FGF12, BTBD8, ACKR1, GALNT11, SOD3, AHCYL2, MREG,
LOXL1, GLS, MYL9, SLC39A14, SERPINF1, GPX3, PDP1, CFH, CDH12, RIMBP2, NEFL, C7, EPHA4, TRMT9B, TTR, PREPL, TAGLN, MDH1, ATP1A1, TNFAIP8, NEFM, HBD, RBBP8, ATP1A3, NELL2,
CRABP2, LUM, SNCB, PRLR, PGK1, INA, CDC42EP3, NANS, PLS1, COCH, NELL1, NUCB2, KL, RBP1, NDUFS1, IGFBP2, SFRP1, EPB41L4B, HTR2C, HYAL1, ITPR1, CALML4, NREP, SCGB1D2, CABP1,
FHL2, RGS4, SLC16A4, CRYZ, MOSPD1, OCA2, CRYBG1, ADTRP, SFRP5, NDUFB5, CITED2, SCNN1A, SLC13A4, BUB1B, PVALB, PTPN20, CTNNAL1, EYA1, CDH13, ME2, CKMT1A, ATP6V1A, GABRG2, PCP4, SLC19A2,
CYP39A1, CISD1, STAT4, ALDH1A3, SLC25A6, RBM47, BSG, NDNF, HSPA4L, NCALD, ARL4C, GABRA1, FBP2, IGFBP4, FAM117A, DSG2, GPI, ATP5F1B, ANKH, PLBD1, ATP5MC3, GLT8D2, ARMC9
